# BRD-K76401790_JNK-IN-5A_MCF7_24_h_1.11_um

Organism: Homo sapiens
Source: Harmonizome dataset LINCS L1000 CMAP Signatures of Differentially Expressed Genes for Small Molecules
Set type: small molecule perturbation
Association: gene-small molecule associations by differential expression of gene following small molecule perturbation
Measurement: gene expression by L1000 assay

Increased expression (99):
- 1060P11.3
- ABCG1 (ATP binding cassette subfamily G member 1)
- ACSL1 (acyl-CoA synthetase long chain family member 1)
- ACTN1 (actinin alpha 1)
- AKAP8L (A-kinase anchoring protein 8 like)
- ANGPT1 (angiopoietin 1)
- ATP5PD (ATP synthase peripheral stalk subunit d)
- AURKA (aurora kinase A)
- AXIN1 (axin 1)
- AZGP1 (alpha-2-glycoprotein 1, zinc-binding)
- CAPN2 (calpain 2)
- CAVIN1 (caveolae associated protein 1)
- CCL5 (C-C motif chemokine ligand 5)
- CCN1 (cellular communication network factor 1)
- CCN2 (cellular communication network factor 2)
- CD27 (CD27 molecule)
- CD55 (CD55 molecule (Cromer blood group))
- CLGN (calmegin)
- CLU (clusterin)
- COCH (cochlin)
- CRIM1 (cysteine rich transmembrane BMP regulator 1)
- CRISPLD2 (cysteine rich secretory protein LCCL domain containing 2)
- CXCL8 (C-X-C motif chemokine ligand 8)
- CXCR4 (C-X-C motif chemokine receptor 4)
- CYTIP (cytohesin 1 interacting protein)
- DUSP1 (dual specificity phosphatase 1)
- EPB41L3 (erythrocyte membrane protein band 4.1 like 3)
- EPHA2 (EPH receptor A2)
- FBL (fibrillarin rRNA 2'-O-methyltransferase)
- FOSL1 (FOS like 1, AP-1 transcription factor subunit)
- FSCN1 (fascin actin-bundling protein 1)
- GLIPR1 (GLI pathogenesis related 1)
- H2BC21 (H2B clustered histone 21)
- IFI30 (IFI30 lysosomal thiol reductase)
- IGHA1 (immunoglobulin heavy constant alpha 1)
- IGHM (immunoglobulin heavy constant mu)
- INHBB (inhibin subunit beta B)
- ITGA6 (integrin subunit alpha 6)
- ITGB5 (integrin subunit beta 5)
- JMJD6 (jumonji domain containing 6, arginine demethylase and lysine hydroxylase)
- KIF14 (kinesin family member 14)
- KIF20A (kinesin family member 20A)
- KRT14 (keratin 14)
- KRT17 (keratin 17)
- KRT5 (keratin 5)
- LTF (lactotransferrin)
- MBNL2 (muscleblind like splicing regulator 2)
- MPHOSPH6 (M-phase phosphoprotein 6)
- MT1E (metallothionein 1E)
- MT1F (metallothionein 1F)
- MT1G (metallothionein 1G)
- MT1H (metallothionein 1H)
- MT1HL1 (metallothionein 1H like 1)
- MT1X (metallothionein 1X)
- NELL2 (neural EGFL like 2)
- NOSIP (nitric oxide synthase interacting protein)
- NTS (neurotensin)
- P3H2 (prolyl 3-hydroxylase 2)
- PCSK1N (proprotein convertase subtilisin/kexin type 1 inhibitor)
- PERP (p53 apoptosis effector related to PMP22)
- PHF1 (PHD finger protein 1)
- PHLDA1 (pleckstrin homology like domain family A member 1)
- PIP (prolactin induced protein)
- PLBD1 (phospholipase B domain containing 1)
- PLCB4 (phospholipase C beta 4)
- PLK2 (polo like kinase 2)
- PODXL (podocalyxin like)
- PRKAR2B (protein kinase cAMP-dependent type II regulatory subunit beta)
- PRR7 (proline rich 7, synaptic)
- RALB (RAS like proto-oncogene B)
- RARRES1 (retinoic acid receptor responder 1)
- RBM25 (RNA binding motif protein 25)
- RGCC (regulator of cell cycle)
- RND3 (Rho family GTPase 3)
- RNF130 (ring finger protein 130)
- RRS1 (regulator of ribosome synthesis 1)
- S100A10 (S100 calcium binding protein A10)
- S100A12 (S100 calcium binding protein A12)
- S100A9 (S100 calcium binding protein A9)
- SDC3 (syndecan 3)
- SFN (stratifin)
- SLC39A8 (solute carrier family 39 member 8)
- SMAD3 (SMAD family member 3)
- SMARCA4 (SWI/SNF related BAF chromatin remodeling complex subunit ATPase 4)
- SPRR1A (small proline rich protein 1A)
- TARP (TCR gamma alternate reading frame protein)
- TBC1D4 (TBC1 domain family member 4)
- TBC1D8 (TBC1 domain family member 8)
- TCL1A (TCL1 family AKT coactivator A)
- TMEM158 (transmembrane protein 158)
- TNFRSF12A (TNF receptor superfamily member 12A)
- TPM1 (tropomyosin 1)
- TRAC (T cell receptor alpha constant)
- TRD (T cell receptor delta locus)
- TRIM2 (tripartite motif containing 2)
- TUBB2A (tubulin beta 2A class IIa)
- TUBB2B (tubulin beta 2B class IIb)
- UPF3A (UPF3A regulator of nonsense mediated mRNA decay)
- YBX3 (Y-box binding protein 3)

Decreased expression (132):
GALNT3, H2AX, CDCA4, NR1H2, DEPTOR, NLRP2, SERPINA6, TFPI2, SIAH2, CCNF, NR2F2, HNRNPH2, GNPDA1, DNAJB1, PLAGL1, IL1R1, GSPT2, MFAP5, OLFML2A, NET1, NRIP1, UBE2A, IFI44L, HPGD, PTGES,
OLFML3, CTSK, LAMP5, RBM47, PDE1A, TUBB, SCGB1D2, IFIT1, MUC1, AKR1C2, MINDY1, TOP2A, MELK, FIS1, SELENOP, ZWINT, SEL1L, MAOA, MCM6, AKR1C3, ARMCX3, ARMCX2, GLS, ALDH6A1, CDK1,
CGRRF1, C14orf132, KDM5D, CDKN2C, RRM2, SFRP4, DDX3Y, FMO5, IGF1R, CAPN1, TNS3, IFITM1, SLC26A3, MBP, TMED10, VIM, CCNE2, HADH, RPS4Y1, THBS2, TMEM243, IGFBP4, TFF1, CXCL12, CA12,
ESR1, ANXA9, AMACR, MFAP4, SOX4, RETREG1, NQO1, BNC2, KLK5, EAPP, RHOBTB3, PCBP2, CHEK2, MTHFD2, MAPT, BACH1, AKR1C1, PDGFRL, SERPINA3, STAG2, MMP14, MAGED1, UCP2, LOC100505650, BEX4,
SLC24A3, GATA3, RNASE4, SCGB2A1, IGL, ADH5, LGALS3, UBE2C, DPT, SSPN, TSPAN6, CD99, AKR1B10, GINS1, VLDLR, SLC4A4, DTL, CBX5, PLCXD1, IGFBP5, TFF3, TPD52L1, PCLAF, DDX17, ITM2A,
DACT1, HILPDA, MAP2K6, PACSIN3, AHR, ABCC6, PCNA
